Organism: Mus musculus
Source: Enrichr library RNAseq Automatic GEO Signatures Mouse
Set type: genes differentially expressed between conditions of a GEO RNA-seq study

Up-regulated or higher (250):
Hesx1, Fv1, Cxcl1, Col12a1, Dio3, Cdkn1a, P2ry10, Gm7951, Rasl11a, Il4ra, Rab44, Fstl3, Mgp, Cd276, Nfkbie, Sox4, Sox8, Scn7a, Gm9732, Pcdh19, Abca1, Dsel, Igsf10, Cxcl5, Foxs1,
Tuba1a, Mapkapk2, Nkg7, Egr1, Lrrtm1, Gtpbp3, Cgn, Pdpn, B3gnt9, Arsj, Csdc2, Sox9, Fblim1, Cxcl14, Prss23, Tpm1, Sprr2a2, Runx1, Cdh11, Dennd4a, Zbtb37, Eml4, Fstl1, Ajuba, Ifitm1,
Lif, Nav3, Rhbdl3, Prmt2, Mxra7, Hk2, Rtkn2, Zfp607b, Gm8127, Anxa2, Aqp9, Foxj1, Ier5, Zbed6, Egr2, Muc13, Bicc1, Bmal1, Hmga2, Il1rl2, Birc3, Catip, Exph5, Ssbp4, Ypel4,
Csrp1, Lcn2, S100a4, Npr3, Emp2, Nes, Serpina3n, Zfp146, Il36a, Serpine1, Cerk, Gdf15, Lyz1, Sdf2l1, Flrt2, Trpv6, Sla, Axl, Crlf1, Foxl1, Dtx4, Tubb5, Npas2, Dhh, Pcdhb13,
Rpl29-ps2, Hgf, Pdzrn4, Sync, Sting1, Gas2l1, Tpm2, Ccl2, Ldlrad4, Stx11, Fcrl2, Tacr3, Marcksl1, Pea15a, Itga11, Gpr153, Spon2, Sulf1, Rtl6, Lca5, C7, Il18r1, Aoc1, Vcam1, Fosl2,
Relb, Tubb6, Fos, Lum, Ltbp2, Dkk2, Ccn2, Arhgap28, C1qtnf5, Maff, Cd52, Mcam, Socs3, Csf2rb2, Htra3, Penk, Tpm4, Arfgef3, Loxl1, F2r, Plce1, Bcl2a1d, Mfap5, Plod2, Rpl39-ps1,
Ank, Plch1, Vps37d, Schip1, Lgi4, Adamts4, Tmem132a, Lox, Srf, Slc16a3, Adamts2, Gfra4, Stc1, Arpc1b, Dpt, Col5a2, Vim, Gm13889, Rasd1, Fgfbp1, Rps27rt, Tspan2, Comtd1, Ccn1, Was,
Cdkn1c, Cd14, Loxl4, Frem1, Nrep, Sfrp4, Fat4, Tuba1b, Spi1, B3galt2, Tagln, Slc26a7, Clip2, Smoc2, Zfp708, Aplp1, Ier2, Col1a1, Tubb2a, Tjp2, Postn, Mfap4, Tnfsf8, Pkmyt1, Sfn,
Mfap2, Csf2rb, Leo1, Steap3, Acta2, Basp1, Fbln1, Csf1, Syna, Osmr, Gm7809, Synj2, Rps2-ps13, Kirrel1, Stc2, Spef1l, Glipr2, Tmem54, Dcdc2a, Ankrd1, Pnrc1, Nphs2, Atf3, Prrt1b, Mall,
Nebl, Vegfc, Map4k1, Npy6r, Gpr141, Timp1, Lyz2, Col3a1, Anxa3, Psme2b, Adamtsl2, Serpina10, Lancl3, Selp, Acp3, Tgfb3, Btbd7, Thy1, Rgs16, Plp2, Cd44, Kcnf1, Inhbb, Palm3, Slc34a2

Down-regulated or lower (250):
1700088E04Rik, A130010J15Rik, Abat, Abcc6, Abcc9, Acad11, Acad12, Acot11, Acsf3, Acsm5, Adap2, Aifm2, Ak4, Alas1, Alas2, Aldh4a1, Aldh6a1, Alpl, Amy1, Angptl7, Ank3, Ankzf1, Apoo-ps, Ar, Por,
Asah2, Aspa, Atp11c, Atp1b1, Auts2, Azin1, BC049762, Bcas3, Bnip3, Ca14, Cpb2, Ccar1, Ccdc183, Cdhr5, Cept1, Ces1d, Ciart, Cipc, Cldn12, Clk4, Cobll1, Col27a1, Col4a3, Coq10b, Coq3,
Cpeb3, Cpt1a, Cpt2, Cry2, Cyp27a1, Cyp2a5, D2hgdh, Dbp, Ddo, Dgat2, Dgka, Dhrs11, Dlec1, Dmac2, Dnaja1, Dnaja2, Dnajc6, Dnase1, Dpf3, Dpyd, Dram2, Duox1, Efna3, Eif3j1, Eif4ebp3,
Eny2, Hlf, Epb41, Etfrf1, Evi5, F13b, Fam120b, Fam169b, Fbxo3, Fitm2, Fkbp5, Frmd4b, Fut9, Galnt11, Gkap1, Gm11783, Gm12033, Gm12501, Gm12537, Gm12993, Gm13340, Gm13365, GM15440, Gm15459, Gm16439,
GM17571, Gm28438, Gm4956, Gm5424, Gm6741, Gm7889, Gpcpd1, Gpt2, Gpx6, Hapln1, Hba-a1, Hba-a2, Hbb-bs, Hbb-bt, Hectd3, Hspa8, Igfbp4, Insrr, Itch, Itih5, Kcnj13, Kcnj16, Kl, Lag3, Lclat1,
Lhx1, Lin52, Lin7a, Lonrf1, Lpar3, Lpin1, Lrrc51, Lsm14b, Lztfl1, Mapk14, Mettl15, Miga2, Mmut, mt-Atp8, mt-Nd2, mt-Nd4, mt-Nd5, mt-Nd6, Mtss1, Myo19, Myo7b, Naa60, Nadk2, Nadsyn1, Nampt,
Narf, Nat1, Nat8f1, Nat8f3, Nat8f6, Nat8f7, Ncoa4-ps, Ndufaf4, Nedd4l, Nfia, Nmrk1, Nnt, Nr1d2, Nt5dc1, Orc4, Osbpl2, Osbpl9, Osgin1, Pah, Pals1, Pck1, Pcmtd1, Pcmtd2, Pdk2, Pdp2,
Per2, Per3, Pex11a, Pex3, Phtf2, Phyhd1, Plin5, Pnpla1, Polg2, Ppara, Ppp1r15b, Ppp1r16b, Ppp2r5e, Ppp3r1, Prkag3, Tns1, Rergl, Rev1, Rmdn1, RP23-414I24.11, Rrm2b, Rwdd4a, Sbk1, Scoc, Sepsecs,
Serpinc1, Slain2, Slamf1, Slc16a14, Slc16a9, Slc17a5, Slc22a5, Slc25a34, Slc25a35, Slc25a40, Slc25a42, Slc34a1, Slc35d1, Slc37a4, Slc5a12, Slc5a2, Slc67a2, Slc9a6, Snca, Steep1, Stk35, Susd3, Svop, Tax1bp1, Tbcel,
Tef, Tln2, Tmem106a, Tmem151a, Tmem60, Tnfaip8, Tnfrsf21, Tob1, Top1, Tprkb, Trak1, Trappc13, Ttc38, Txlng, Ubc, Usp16, Usp2, Vdr, Vwce, Wee1, Wnt5b, Wwox, Xpnpep3, Zfp811, Zmym5

Gene set: Col4A3-Knockout Alport Mir-21 Weeks GSE62294 2
Study: GSE62294
